CPC001 PC3 6H-mdm2 inhibitor-10.0
Homo sapiens, Enrichr library LINCS L1000 Chem Pert

Set type: genes differentially expressed after treatment with a drug or compound
Resource: https://clue.io/

Up-regulated or higher (29):
AP3S2, SYTL2, EP300, PRAF2, ANKRD12, PRPF18, POLD4, IL27RA, HSPH1, KCND3, HFE, EMILIN1, NPM1, CELF2, MCTP1, KCNA2, IFT81, CRLF1, MAPKBP1, IGF1R, CEP97, PTK2B, ARID4B, DTL, IGHM,
DOCK9, SNHG20, MELK, PPP1CA

Down-regulated or lower (15):
EIF2S2 SYK LEPR P2RY14 CAPN10 REX1BD ACSBG1 APBA1 CDC14B MYDGF HNRNPH3 APMAP ENPP1 TMEM230 ATF1
